Organism: Homo sapiens
Source: Harmonizome dataset CM4AI KOLF21J CRISPRi Gene Perturbation Atlas
Set type: gene perturbation
Association: gene-gene perturbation associations by differential expression of gene A following perturbation of gene B
Measurement: gene expression by RNA-seq

Increased expression (214):
SRPX2, FOXA1, TNNI1, ZNF467, UNC13C, GRXCR2, MYBPC3, SLC25A47, GJB3, LYVE1, PCDHB8, NDST4, TSHB, ARID3C, MAP3K7CL, IGFL3, CELF6, BTC, FGL2, MGAM2, DCAF4L1, ARHGAP36, UCN2, FNDC7, KRT77,
ACOT12, LGALS2, CHRNB4, SNTG2, CHRNA10, STEAP4, PCDHGA12, MS4A6A, HBZ, S100A1, GRIA2, GABRA6, SLC39A4, NRROS, NLRP10, SLC28A2, SMIM5, CELA1, DLX4, HRG, ACKR5, FAM220A, TAF9B, SMLR1, CYP2C9,
TRIM31, PAPOLB, SPATA25, IMPG1, ARMCX5-GPRASP2, RHCG, PNLIPRP1, CIMIP7, SPEGNB, LOC124906010, PLAAT2, HTD2, CFAP65, ERVW-1, SOHLH1, CD300LF, ABCA8, GATA2, GATA5, MAG, GAPDHS, AMBP, IL36G, TBX22, SLC22A10,
SLC22A16, GUCA1C, RNF151, ANXA13, CD79A, ACE2, GPR132, SAMD15, S100G, CDKN2A, PGC, TPTE, C1orf162, TACSTD2, GPR4, PDCD1, KLF2, KLHL41, MKRN3, WFDC1, PLET1, TRADD, CCDC27, ODF1, C22orf42,
CYP2A6, CYSLTR1, QNG1, SCGB1A1, RORC, CIDEA, PLA2G4D, ERMN, CABP7, KCNK4, GPR12, EMP1, PCDHGA2, SHISA8, PRSS33, CTSS, MOS, MYADML2, NAT2, RIPK3, SFTA2, TTC24, ZNF831, GFRAL, RBM20,
ITGB2, AGXT2, P2RY13, GBA3, VWA7, CER1, P2RX2, EGR3, SST, FGR, VMO1, PRSS54, LST1, RHAG, R3HDML, AQP1, CLCA2, VTCN1, GALNT5, IL17D, TRPM2, MC5R, CSF3R, ISX, PHACTR3,
SLC7A4, BIN2, ABCD2, TBC1D26, AXDND1, HSD3B7, MOGAT3, NSUN4, RAB42, KCNK12, RBMS2, EP300, AACS, ZC3H3, LYL1, TDRD9, DDR2, GGA3, KCNH4, TUB, EMC2, ANTXR2, SPAG8, UBE2K, ARHGAP35,
DPY19L3, BRAP, PEX11A, ALG12, TBC1D32, NXF1, SMIM22, TAS2R31, PDE1B, IRF2-DT, IGFL4, POFUT1, S100Z, RNF222, TAMALIN, ZMYM5, NARS2, OSCP1, MAFG, PCDHGA3, CHST15, TADA2A, FADS2, SLC35F4, CAD,
KCNC3, PLK3, AKR1A1, KSR2, TMEM170B, LAMC3, UBE2R2, SYNGR1, DHFR, BTAF1, VPS54, IRF2BPL, HCFC1R1, MXD4

Decreased expression (110):
- CCDC177 (coiled-coil domain containing 177)
- CKM (creatine kinase, M-type)
- TNFRSF19 (TNF receptor superfamily member 19)
- RAB11A (RAB11A, member RAS oncogene family)
- CCDC13 (coiled-coil domain containing 13)
- PCDHB10 (protocadherin beta 10)
- USH1G (USH1 protein network component sans)
- GUCA1B (guanylate cyclase activator 1B)
- UBQLNL (ubiquilin like)
- SLC6A18 (solute carrier family 6 member 18)
- STAB1 (stabilin 1)
- FBXL7 (F-box and leucine rich repeat protein 7)
- SCNN1G (sodium channel epithelial 1 subunit gamma)
- ABCG5 (ATP binding cassette subfamily G member 5)
- ZSCAN20 (zinc finger and SCAN domain containing 20)
- IFITM10 (interferon induced transmembrane protein 10)
- C10orf67 (chromosome 10 open reading frame 67)
- NHLRC1 (NHL repeat containing E3 ubiquitin protein ligase 1)
- MB (myoglobin)
- TMEM238L (transmembrane protein 238 like)
- ADAM12 (ADAM metallopeptidase domain 12)
- PLA2G2C (phospholipase A2 group IIC)
- VEGFD (vascular endothelial growth factor D)
- ALPG (alkaline phosphatase, germ cell)
- PNLIPRP2 (pancreatic lipase related protein 2 (gene/pseudogene))
- KRT86 (keratin 86)
- PLAC1 (placenta associated 1)
- TUBA4B (tubulin alpha 4b)
- KISS1 (KiSS-1 metastasis suppressor)
- LDB2 (LIM domain binding 2)
- KCNH3 (potassium voltage-gated channel subfamily H member 3)
- CATIP (ciliogenesis associated TTC17 interacting protein)
- SYT15 (synaptotagmin 15)
- VAV1 (vav guanine nucleotide exchange factor 1)
- TNRC6C (trinucleotide repeat containing adaptor 6C)
- KLK14 (kallikrein related peptidase 14)
- CSPG4 (chondroitin sulfate proteoglycan 4)
- COL6A6 (collagen type VI alpha 6 chain)
- GBF1 (golgi brefeldin A resistant guanine nucleotide exchange factor 1)
- IGSF3 (immunoglobulin superfamily member 3)
- MYOZ3 (myozenin 3)
- BIVM (basic, immunoglobulin-like variable motif containing)
- CACNG5 (calcium voltage-gated channel auxiliary subunit gamma 5)
- ARSL (arylsulfatase L)
- PIERCE2 (piercer of microtubule wall 2)
- TIE1 (tyrosine kinase with immunoglobulin like and EGF like domains 1)
- TMEM50B (transmembrane protein 50B)
- PKN1 (protein kinase N1)
- FSCN1 (fascin actin-bundling protein 1)
- PPP1R12C (protein phosphatase 1 regulatory subunit 12C)
- ZNF18 (zinc finger protein 18)
- KIF9 (kinesin family member 9)
- GOLPH3L (golgi phosphoprotein 3 like)
- DHX38 (DEAH-box helicase 38)
- HAUS7 (HAUS augmin like complex subunit 7)
- PMP22 (peripheral myelin protein 22)
- ST6GAL2 (ST6 beta-galactoside alpha-2,6-sialyltransferase 2)
- ZNF530 (zinc finger protein 530)
- CYB5R3 (cytochrome b5 reductase 3)
- SPATA16 (spermatogenesis associated 16)
- ASXL2 (ASXL transcriptional regulator 2)
- LOC124903233 (uncharacterized LOC124903233)
- PI15 (peptidase inhibitor 15)
- NFE2L3 (NFE2 like bZIP transcription factor 3)
- VWC2L (von Willebrand factor C domain containing 2 like)
- BEST2 (bestrophin 2)
- OXTR (oxytocin receptor)
- TERF2 (telomeric repeat binding factor 2)
- DNAJC30 (DnaJ heat shock protein family (Hsp40) member C30)
- AIFM1 (apoptosis inducing factor mitochondria associated 1)
- ZNF222 (zinc finger protein 222)
- DRD4 (dopamine receptor D4)
- INCA1 (inhibitor of CDK, cyclin A1 interacting protein 1)
- TMED6 (transmembrane p24 trafficking protein 6)
- SLC26A3 (solute carrier family 26 member 3)
- CC2D2B (coiled-coil and C2 domain containing 2B)
- GABRR3 (gamma-aminobutyric acid type A receptor subunit rho3)
- NLRP7 (NLR family pyrin domain containing 7)
- ATP6V1G2 (ATPase H+ transporting V1 subunit G2)
- EIF3L (eukaryotic translation initiation factor 3 subunit L)
- PPCDC (phosphopantothenoylcysteine decarboxylase)
- LCAT (lecithin-cholesterol acyltransferase)
- MTRF1 (mitochondrial translation release factor 1)
- APOC1 (apolipoprotein C1)
- FMO1 (flavin containing dimethylaniline monoxygenase 1)
- SFMBT2 (Scm like with four mbt domains 2)
- GPR18 (G protein-coupled receptor 18)
- SLC25A12 (solute carrier family 25 member 12)
- SCN3B (sodium voltage-gated channel beta subunit 3)
- ASH1L (ASH1 like histone lysine methyltransferase)
- PSME4 (proteasome activator subunit 4)
- ENTREP3 (endosomal transmembrane epsin interactor 3)
- ZNF562 (zinc finger protein 562)
- CYP46A1 (cytochrome P450 family 46 subfamily A member 1)
- KIAA0319L (KIAA0319 like)
- PGGHG (protein-glucosylgalactosylhydroxylysine glucosidase)
- DSG2 (desmoglein 2)
- KCNMB2 (potassium calcium-activated channel subfamily M regulatory beta subunit 2)
- SGO2 (shugoshin 2)
- SNORC (secondary ossification center associated regulator of chondrocyte maturation)
- ELOB (elongin B)
- GMEB2 (glucocorticoid modulatory element binding protein 2)
- DLG2 (discs large MAGUK scaffold protein 2)
- CACNA2D2 (calcium voltage-gated channel auxiliary subunit alpha2delta 2)
- TRIM2 (tripartite motif containing 2)
- TMSB15C (thymosin beta 15C)
- ARHGEF11 (Rho guanine nucleotide exchange factor 11)
- C5orf58 (chromosome 5 open reading frame 58)
- SNAPC5 (small nuclear RNA activating complex polypeptide 5)
- CMTM8 (CKLF like MARVEL transmembrane domain containing 8)

Gene set: RASD2
RASD family, member 2. This gene encodes a Ras-related protein that enriched in striatum. The product of this gene binds to GTP and possesses intrinsic GTPase activity. The gene belongs to the Ras superfamily of small GTPases. The exact function of this gene is unknown, but most striatum-specific mRNAs characterized to date encode components of signal transduction cascades. [provided by RefSeq, Jul 2008] (NCBI Entrez Gene Database, 23551)
